Mcsf Muc1-St-Treated Monocyte Macrophages GSE150613 1
Homo sapiens, Enrichr library RNAseq Automatic GEO Signatures Human

Study: GSE150613
Set type: genes differentially expressed between conditions of a GEO RNA-seq study

Up-regulated or higher (250):
FCGRT DHX57 RP11-96C23.11 MFSD1 MEIKIN SMPDL3A ITGA3 GNG2 AMDHD2 MERTK SEMG1 TBC1D8 CCDC152 REPS2 RFLNB RNASE6 SHMT1 SEMA3G PECAM1 SELENOP BACE1 PLXNC1 RAPH1 GOLGA6L5P DTNA
BNIP3 OAS2 RP11-213G2.1 MOB3A MEF2C TSPAN4 TOR1B RNF187 TGFBR1 NEURL3 FRMD3 ADAP2 HSD17B14 TMEM268 STAB1 IFI44L GPRC5B IFITM3 RP11-368J21.3 MMP9 BLNK MYO7A BST1 ZNF480 FABP4
SNED1 HEXA CUX2 ALK RGS19 KIAA0930 DIP2C TLR4 RGS2 MEST LPAR6 MAF CIDEB DDIT4L TIMP3 PTX3 IL1R1 LACC1 FABP5P7 EPS8 ABHD6 TREM2 NINJ2 IFIT1 MYO1A
SLC40A1 MYZAP NR6A1 SLC35F6 CROCC2 ITSN1 SELL AGA KLHL13 SRGAP3 IGFLR1 FCMR RGL1 UCP2 MAGED2 PHACTR1 CAT HLA-DMB C2 A2M LGMN EDNRB LY9 CAMK1D P2RY8
GAS7 SIRPB1 STAT1 DOK2 HAVCR2 IL18BP GRAMD4 HEBP2 HS3ST2 SERPINF1 DNASE2 RGS18 HMOX1 SLC35B4 CCDC149 PDZRN4 SENP7 STK39 IL4I1 ANKH TMEM266 IFI44 CADM1 DAPP1 ARHGAP25
SCCPDH TNFSF8 PDGFB KRABD3 SLC46A1 TM2D2 NPL NHS SLC36A1 DPEP2 IFI6 MX1 SDC3 GPR146 GATM ITGB5 TGFBI SAMSN1 TBC1D9B SNX29 TNFRSF11A NAIP PPP1R21 AP2A2 OLFML2B
SASH3 COL9A2 SRD5A3 FHL1 TMIGD3 SIGLEC1 NREP LY6E FOXRED2 COLGALT2 MEFV AZU1 LSP1 SMAD3 CTSF ABCC5 IFIT3 KCNQ1 GPNMB RNASE1 ADIRF STARD13 CORO1A P2RY11 COLQ
EPHB2 GPD1 OAS1 TOR2A APAF1 TMEM170B RARRES1 FUCA1 PLCG1 PRR5L RAP2B RPS6KA4 ZC3H12D BMS1P3 HAL SULT1A4 WWP1 CD180 PRKACB TLR7 IL10 MGAT4A FRRS1 PLEKHG2 XXBAC-BPG181M17.5
LDLRAD3 HGF CFD OAS3 DEF6 CPVL CALM2 ITGA4 NAGK ZNF703 TMEM106A RAB7B SCAMP4 MEGF6 H1-0 IPCEF1 FAM13A HS3ST1 AFAP1L1 MCUB LIMD1 CAMKK2 CCL2 CASP1 DTX1
LIPN ARL4C ARMC9 MX2 ABLIM3 CHIC1 FOLR2 EMB MAFB C1orf162 SCARB2 IRF9 ARHGEF40 MS4A6A ABI3 PLOD1 MMP25 PARP8 ATP8B1 EPSTI1 PTPRN2 ATP8B4 FABP5 NUPR1 KCP

Down-regulated or lower (250):
SRRM3, RHBDD2, ELOVL7, MTRNR2L6, SDHD, RELT, SLC44A1, MDH2, BCL9L, AKR1B1, INHBA, MRPL4, SBNO2, TTC6, MCL1, C1S, STOM, DNAJC3, UQCRC2, SEMA6B, CISH, PDLIM4, SUCLG1, CYC1, SLC25A37,
OLR1, PPA1, KIF23, FBP1, ARL2-SNX15, GK, LAMP3, MRC1, CARMIL3, LPO, GXYLT2, BCAT1, TNFRSF10D, IGF2BP2, EEF1B2, SLC25A6, MOB3B, NDUFB5, EGR2, KLF4, RP11-34P13.15, TSPAN3, HIP1, KLC4, ODC1,
UQCRH, CCL24, VDR, ENPP4, PMEPA1, TMCC3, GLIS2, DENND5A, BTBD19, TSKU, SSPN, SLC2A3, TRPA1, STEAP1B, SERPINE1, CLUH, N4BP2L1, SYNJ2, TMEM236, SLC25A5, VSIG4, CCL5, CPNE6, NDUFS7, STAP2,
ASAP1, DLAT, SCARF1, ASAP2, LDHB, DPYSL3, IL1B, COX5A, MDK, ZDHHC9, ADAMTSL4, GPCPD1, CYCS, ACVR1B, TIMP1, GLIS3, CLEC4E, MRC2, TREM1, COXFA4L3, HS3ST3A1, VDAC2, PDHA1, THBS2, CXCL5,
PTPN12, TACSTD2, MYC, GS1-259H13.13, DYNLT4, PTPMT1, KCNN4, ANXA1, EYA3, PCGF2, DDX21, NDP, AHCYL1, PAQR5, NPC1, HSD11B1, HS3ST3B1, PLK3, ENTHD1, ARL4A, CLEC1A, TTLL4, ALDH2, CYP1B1, KREMEN1,
CHST3, LPAR4, NDUFA10, HMGN2P46, BHLHE41, APBB2, RP11-153F5.3, PLEKHM3, QPCT, MAST2, CHCHD10, SOX4, STAC, CD300LF, MSANTD3-TMEFF1, CD40, BCL6, ATP5F1A, ZSWIM4, MT1X, ITPR1, ACO1, TNS3, COX4I1, GIPR,
SOCS2, EPOP, ALOX5, VAMP4, MARCO, ECSIT, SNX10, SERPINA1, KDM1B, ENTPD7, APP, LMO4, CLPB, CFB, CEBPB, PTAFR, IL36G, OTUD7B, SOCS3, RP11-211G3.2, LRCH1, AFDN, TCF7L2, ATP2A1, G0S2,
VWA8, IL3RA, CD44, NDUFS1, AC011515.2, SLC31A1, MPV17L2, LILRB4, KAZALD1, NCOA4, SOD2, KSR1, GNE, GFOD1, RRM2, ICAM1, C1R, GPR157, MMP14, SAV1, TNFRSF10A, HJURP, SLC7A11, ZMAT3, LRP12,
SLC28A3, FOSL2, PFDN1, TJP2, JAG1, UQCRFS1, IGF2BP3, CA12, N4BP3, ARHGEF16, EFL1, CAVIN1, TNIP1, ACOT7, RFTN1, CCM2L, F8, SLAMF1, STEAP3, SLC5A3, CYP27B1, FXYD2, GRAMD1A, CXCL8, CD274,
NMNAT2, TRAP1, ACSL1, RPS16, CCL18, COX10, PTPN1, CS, SDHA, ATP5F1B, BZW2, NSUN3, MYOF, TNIK, ECE1, HBEGF, PDCD1LG2, CCNA2, SMAD7, TMEM132A, OPA1, FAM89B, MSC, TMEM38B, EIF3K
